RELB (DataSet_03_225)
Homo sapiens, KnockTF

Method: differential expression after knockdown or knockout of a transcription factor or cofactor; direction is not given

Most changed genes, in the source's order (500):
BIRC3, MALAT1, SLC7A11, SLC2A3, OASL, AKR1B1, RB1CC1, ZNF644, ESF1, MIR221, JMJD1C, ROCK2, KIF20B, MYBL1, USP16, ROCK1, H4C4, CCL5, PYROXD1, EEA1, ZBTB41, ATRX, CHD1, DCUN1D1, PSMB9,
SUZ12, KRR1, RAD50, PHF3, OAS1, OAS2, CENPE, RASSF8, PRRG4, SLC30A1, SMC2, KLHL15, BIRC2, AAK1, RAB22A, RC3H2, SLC39A10, COL6A3, OSBPL8, LYST, MBNL2, CDC42BPA, PRPF40A, CCDC88A, RAB21,
CPEB4, STAG2, PSMB8, SLK, PIK3C2A, BDP1, E2F5, RSF1, KIF14, SERPINB8, DHX29, ASPM, NIBAN1, PNMA2, BRD10, VEGFA, HMMR, ECT2, TAOK1, SMC4, SPIRE1, CUL5, UACA, SESN2, BMPR2,
YES1, RELB, ESCO1, PIBF1, SNRPA1, KIF18A, ADGRL3, ERBIN, SLCO1B3, DNAJC2, DPYSL2, SMC6, DNTTIP2, ANKRD12, SLC39A8, AMOTL2, MIR137, RAP1B, ARID4B, NIPBL, PTAR1, H3C1, RBM24, GAN, PCM1,
AXL, RDX, SECISBP2L, RNF182, EGR1, CCPG1, IL6ST, TPR, DMTF1, GPT2, PPIG, ZMYND11, DST, COPS2, LRRC58, SLC7A5, BRWD1, H2AC4, PCF11, SPRED2, PSAT1, GEN1, REEP3, KTN1, KCTD20,
EPRS1, IFI30, PKD1P1, IFIT3, CENPF, ASAP2, TMF1, NSD3, GBP1, NPAS2, NT5E, ITGB8, TRPM7, RIF1, IFI6, CCDC68, ZNF83, ZMIZ2, JMY, CFLAR, CCDC144A, ERGIC2, VPS13A, HERC6, FLJ42627,
TRIB3, H3C12, LUC7L3, LYSMD3, RNF38, ANKRD36B, GCC2, NUCB2, PBX3, SNORD115-5, KIF5B, CWF19L2, SPRED1, SMARCAD1, TAB3, CHD9, ZNF655, USP8, TTK, SEC62, SLTM, SLC1A4, DDIT3, PIK3CA, IPMK,
RAB27B, OGFRL1, ANKRD22, ANKRD36, LPGAT1, HERC5, ZNF292, TSTD1, ZFC3H1, IFI35, FAM13B, SOS1, ZNF146, FER, SETX, ENAH, MYO10, IFIT1, DEPDC1, SMC3, DMXL1, H2AC15, PDZK1IP1, SACS, CEBPZ,
ANKRD50, SNORD64, HOMER1, HSPA13, TAX1BP1, THOC2, SLU7, RICTOR, ZNF260, USP54, NFIL3, TNFSF4, NOL8, UBE2T, APOL1, ZFYVE16, EVI5, PHGDH, EIF5B, MT1F, ZBTB38, H2BC3, NEK7, TMEM106B, FCHO2,
ARHGAP29, PSME2, DLG1, ZNF654, DDIT4, BLZF1, TOP2B, CLIP1, CHAC1, HLTF, RIGI, STRN, BRCA2, PKN2, CKAP2L, TCEAL9, ZCCHC14, LMO4, GEM, CEP350, FNBP4, NUF2, MAPK6, CES1, H4C1,
CAMK2D, ATF5, FAR1, MAP3K2, RANBP2, GJB5, STIM1, GALNT1, TUBB2A, RFX7, GTF2A1, STK38L, SKIC3, MYSM1, NEDD4, SENP6, PTX3, CAV2, GOLGA4, ZNF721, TUG1, PDZD8, ASAP1, ETV6, GOLGB1,
ZNF638, POLK, KNL1, NPAT, CIRSR, LIN7C, RBBP8, FBXO45, CSGALNACT2, PPP1R15A, RAB17, MIER3, CAPRIN2, CHD2, NAB1, SNORD116-25, CALB2, OAS3, NFE2L2, SEC14L1, HIPK1, BAMBI, ANKRD26, AGAP6, CPD,
IDH3A, SREK1, PHF20L1, CDH10, QSER1, CEBPG, ASNS, FNDC3A, PSMB5, NEDD4L, GCH1, CEP295, ARFGEF1, ARHGEF2, SRFBP1, PHF20, LIFR, RPAP3, PSME1, RBAK, SNORD115-1, DCUN1D4, SLFN5, DPY19L3, NAV2,
SMC5, RIMOC1, LARP4, PSIP1, BMAL2, EHBP1, PHIP, RBBP6, TMED9, WAPL, SNORD25, H2AC14, VPS13C, CD2AP, DHX58, TGFB1, RSAD2, RAB7A, ABL2, USP38, ELOVL5, NCOR1, CASP4, AKAP9, ZC3H11A,
TMEM123, UPF2, SLC50A1, MIF, RAB5B, USP47, TEAD1, AKIRIN1, ALKBH6, CFAP97, NUFIP2, IFI44, ISG15, SLC66A1LP, FOSL2, ZNF318, IFIH1, H4C12, NR1D2, CASP8AP2, ETNK1, CDK6, HAUS6, PLEKHA3, XRN1,
USF3, CYBA, ZEB1, BPTF, CA11, ARID1A, RBM27, USP17L6P, PPP6R3, CTH, SMCHD1, CREBL2, CXCL1, TXLNG, CREB3L1, P2RX4, EIF2S2, AGAP5, WASL, TGM2, ETV5, SPC24, LIF, CCNL2, TMEM267,
CAMK2N1, KLF3, TRIM8, TNRC6B, CWC27, ATAD5, ETS1, KIF1A, CD109, APPL1, SNORD1C, FNIP1, MAP3K14, RUFY2, GXYLT2, PPFIA1, RUNX1, MYO9A, TRAFD1, FMNL2, ARHGAP11B, ZNF518A, KIAA1586, TTC3, VPS25,
ATM, PRPF38B, ZMYM4, SCARNA12, PRDX4, ACOT2, PRKAR2B, INO80D, HINT3, RAB33B, SGO2, SRGAP1, HYCC2, CEP120, DNAJB6, BMP2K, SYT1, MTDH, ALDH1L2, JUNB, DDAH1, NUP50, SLC20A1, SNORD115-44, WWC2,
FYTTD1, ULBP1, ASH1L, ITGA3, ITGB4, TRIB2, MIR21, LTN1, PAFAH1B1, MBNL1, BLTP3A, CWC22, EFR3A, GINS1, WASHC4, ATP13A3, USP1, CARD17P, XPOT, EDEM3, H2AC16, MIR29A, ANLN, MT1IP, SNORA22,
TTL, CLK1, CHML, ACSL4, USP34, JAG1, RNF6, CKMT1A, CKMT1B, TNRC6C, CARD16, USP15, ASXL2, ATXN7, PIKFYVE, AP1S3, NOP58, SLC7A1, NFKB2, HSPB1, RNMT, MCTP1, TNRC6A, GAS2L3, CNOT4
